CPC006 MCF7 6H-mst- 312-11.1
Homo sapiens, Enrichr library LINCS L1000 Chem Pert

Set type: genes differentially expressed after treatment with a drug or compound
Resource: https://clue.io/

Up-regulated or higher (30):
ABCA4, ADH5, AKAP13, ASRGL1, ASS1, B4GALT1, BIRC2, CD209, CD55, CDC14A, CEP76, CUL9, DNASE2, EPS8, ERAL1, GADD45B, GRN, GTF2H3, GUF1, IGFBP1, JPT2, KHDRBS3, NKAPD1, PRNP, PRY,
SLC27A3, STAT3, TLCD3A, ZSCAN12, ZYX

Down-regulated or lower (21):
- ARHGAP28 (Rho GTPase activating protein 28)
- ASPH (aspartate beta-hydroxylase)
- ATP6V1D (ATPase H+ transporting V1 subunit D)
- BSPRY (B-box and SPRY domain containing)
- CA12 (carbonic anhydrase 12)
- CBFA2T2 (CBFA2/RUNX1 partner transcriptional co-repressor 2)
- CCHCR1 (coiled-coil alpha-helical rod protein 1)
- CCL5 (C-C motif chemokine ligand 5)
- CDK10 (cyclin dependent kinase 10)
- COCH (cochlin)
- DSG2 (desmoglein 2)
- ECEL1 (endothelin converting enzyme like 1)
- FAM13A (family with sequence similarity 13 member A)
- FN1 (fibronectin 1)
- HTATSF1 (HIV-1 Tat specific factor 1)
- ITGB5 (integrin subunit beta 5)
- NUP93 (nucleoporin 93)
- PATJ (PATJ crumbs cell polarity complex component)
- RPIA (ribose 5-phosphate isomerase A)
- UFM1 (ubiquitin fold modifier 1)
- ZNF821 (zinc finger protein 821)
